# HTR1D

Organism: Homo sapiens
Source: Harmonizome dataset LINCS L1000 CMAP CRISPR Knockout Consensus Signatures
Set type: gene perturbation
Association: gene-gene associations by differential expression of gene A following perturbation of gene B
Measurement: gene expression by L1000 assay

5-hydroxytryptamine (serotonin) receptor 1D, G protein-coupled.  (NCBI Entrez Gene Database, 3352)

Increased expression (248):
NUDT9, HSPA1A, CCN3, HSPH1, CDKN1A, GPRC5A, CXCL13, FKBP11, IRS2, FABP4, HMGCS1, DHRS2, NEAT1, SI, FBXO11, CADM1, APOD, TSPAN13, PTGER4, AKR1C3, H2AC6, S100P, MICAL2, PDE2A, SPARCL1,
DNAJA3, FGF13, KYNU, WDR7, ETNK1, MYBPC1, NPY1R, TSPAN8, ARNT2, CHIC2, SLC26A3, TFPI2, MEST, MAGEA3, FOXG1, PLA2G2A, S100A10, NEDD9, CXCL11, CASP8, CD55, SGK1, CAV1, ALDH1A1, OGN,
MBOAT7, GALNT1, KRT7, ID3, TAX1BP3, EGR1, CCND2, H2BC12, PRSS3, ARPP19, MT1G, CRYBG1, GALNT14, LMO3, SMPDL3A, HSD17B2, HSPA6, ID1, GALNT3, RAP1GAP2, TRIB3, CXCL10, ADAMDEC1, PON2, RBM47,
AKR1B10, TM4SF1, TARP, TM4SF20, CCK, PDE10A, SLC31A2, H2BC5, GALC, BASP1, SLCO3A1, CYP1B1, CPE, MT1M, MIR22HG, MSMB, RNF6, AOC3, C7, JCHAIN, AKR1C2, RAPGEF4, MBD2, IL32, CSGALNACT1,
OLFM4, ACP3, SELE, GSTA1, CAMK2N1, GIMAP6, ARL14, HECA, MAP3K7CL, AMIGO2, SNX3, H1-2, GABRA5, FHL1, TMEM100, GULP1, DROSHA, JAG1, IDH1, MBNL2, LINC00623, ADH1B, RIN2, FOXO1, PCDH8,
TPTE, ABCC1, TIGAR, AKR1C1, GRK5, CCL8, CACNA1D, TSPAN7, RAB9A, INPP4B, H2AC8, C1QB, IL1R2, PTPRK, ODC1, UGT2A3, ANXA1, ITK, SST, HSPA8, G6PD, SLC2A5, PPARG, TFF1, FZD5,
GRN, TMEM135, CCNG2, JUNB, GNAS, CEBPB, MPO, ORC1, PCSK5, CKS2, RAD23B, COL15A1, KRT14, EGR2, DAZL, SERHL2, OSBPL10, TMEM158, TNFAIP1, WARS1, JPT1, GPATCH2, TFEC, DAPK1, IL18,
HTRA1, ADIPOQ, IDS, PPM1B, GCNT3, PLN, ISG20, EPCAM, YBX3, PIK3CD, IFT20, FN1, TIPARP, FAM13A, MCL1, SSX1, UNC45A, PIEZO1, ZFP36L2, NPY, DEPTOR, TCEAL2, CLIC2, TPP1, MGAT4A,
VAMP7, KLHL41, ASS1, SPR, SIRPA, S100A4, KRT8, ARL8B, NARS1, ERG, MAGEB1, NPTX2, ANXA4, FXYD3, TCIM, NLRP2, NR0B1, WDR26, CILP, KLRB1, DEPP1, C1QA, STAB1, NBEA, SH3BGRL,
NAA16, WTAP, RBKS, CUX2, CXCL9, KLF5, NMU, LY96, RGS13, REEP5, SULT1A1, CDH13, CRISP2, ADGRL4, GALE, CCR7, ASNS, CD40, PIP5K1B, GADD45A, MALL, CMAHP, TXNL1

Decreased expression (250):
OPHN1, TXLNA, SCD5, GATM, ZBTB18, SSBP2, CHI3L1, ARID4A, AUTS2, HERPUD1, ACAT2, CA12, PBX3, TCTN2, IDH2, HIP1, BBOX1, SERPINA3, METRN, WFDC2, UCHL1, SDC2, RCAN1, KCTD14, CALML3,
DEFB1, CNPY3, HS3ST1, SELENOP, ANXA6, CAPG, EXPH5, HP, BEX1, IRX5, VIM, PLAT, CXCL14, CFI, HNRNPA3, SRC, SCGB2A1, ASRGL1, SCGB1D2, APOC2, CYP2B6, PRDX2, CHD9, CALR, F3,
CASP2, RGS1, TUBB2B, SPRY2, NRIP3, YWHAE, COLEC12, EPHX1, NTS, ATP6V0E2, DDX11, TSPAN5, AGT, ESR1, ACSL5, RAPSN, PEBP1, CRABP2, BCL2, DHFR, HOXB2, C4BPA, EYA2, RBBP8, HOMER2,
B3GNT2, TCN1, BTK, MX1, KCTD20, TMEM45A, FMO2, CSNK1E, HOXC6, CEBPA, RBBP4, WNT5A, GRIA2, JUND, HDAC1, BST2, HAL, PCYOX1, SORD, SLC47A1, KIT, MAP2K6, MB, ACOX2, AZGP1,
ALDOC, HOXC10, SPON2, CUEDC1, NREP, LY6E, SERPINB4, OLFM1, PCOLCE, ENPP4, SMARCA1, PER3, PCDH9, RRM1, LAPTM5, CFHR2, KRT1, MAGT1, NUCKS1, ADCY3, GTPBP3, ERBB3, PKP4, CIT, SMARCD2,
ACSM5, POLE2, RETREG1, GPR183, PRKDC, GAMT, SPRY1, GINS2, LY6D, ALCAM, BCL11A, DEFB4A, HAS2, ARL4D, CCDC28B, MSN, GRAMD2B, OGDHL, HDAC6, IL17RB, BHLHE41, PLLP, RCAN2, ARID1A, NDRG2,
ENO2, COL18A1, BMP4, DHRS3, THY1, IFITM1, PYGL, CBX5, GPC1, UGCG, SALL2, DDAH2, ZNF264, PTK7, LMNB2, GUCY1B1, GRB14, KAZN, SLC16A3, SPRR2B, HAMP, ZSCAN18, CYP26A1, ID4, INSR,
CTSG, HTR3A, ITGA4, CYP1A2, AQP9, COL5A1, GLO1, NFATC3, B3GNT1, KLK6, RAB25, BPIFA1, GALNT11, NR1D2, NDRG1, MBL2, CHRNA3, SLC1A5, PTCH1, ZW10, UPB1, ETV1, NQO2, KRT23, SORBS2,
SERPINB3, CTR9, SLC25A37, TP53, RARRES2, ADORA2B, TNC, CYBA, SERPINF1, SEL1L3, RUFY3, KIF20B, NES, LCP1, SLC27A5, ABHD2, EMP2, SPRR1A, RCAN3, ALDH3A2, PURA, ASCL1, PLEK, XAF1, TOM1L1,
GLUL, PTP4A2, NFKB2, MAPK14, CXCL8, ADM, SLC2A4RG, HOXB6, NUDT21, APOA2, SMYD3, PRODH, ACSL1, MYBL2, VWA1, ELAVL1, CFB, ADAM28, ZNF274, CA9, HRAS, GRAP2, TERT, STAP2, HSDL2

Link: https://ncbi.nlm.nih.gov/gene/3352
